Gene set: Docetaxel (Trihydrate)_HEC-1-A
Species: Homo sapiens
Database: Harmonizome dataset Tahoe Therapeutics Tahoe 100M Perturbation Atlas
Description: Docetaxel (Trihydrate) perturbation in HEC-1-A cell line (Tahoe Therapeutics)
Set type: drug perturbation
Association: gene-drug perturbation associations by differential expression of gene following drug perturbation
Measurement: gene expression by RNA-seq

Increased expression (100):
- HSPA5 (heat shock protein family A (Hsp70) member 5)
- NPM1 (nucleophosmin 1)
- FLNA (filamin A)
- GOLGA4 (golgin A4)
- HSP90B1 (heat shock protein 90 beta family member 1)
- EIF3A (eukaryotic translation initiation factor 3 subunit A)
- IARS1 (isoleucyl-tRNA synthetase 1)
- TMSB4X (thymosin beta 4 X-linked)
- IGFBP3 (insulin like growth factor binding protein 3)
- DNAJC5 (DnaJ heat shock protein family (Hsp40) member C5)
- SPTBN1 (spectrin beta, non-erythrocytic 1)
- YWHAE (tyrosine 3-monooxygenase/tryptophan 5-monooxygenase activation protein epsilon)
- SFPQ (splicing factor proline and glutamine rich)
- CANX (calnexin)
- KDM3A (lysine demethylase 3A)
- GNL3 (G protein nucleolar 3)
- SYNCRIP (synaptotagmin binding cytoplasmic RNA interacting protein)
- NCKAP1 (NCK associated protein 1)
- EIF4H (eukaryotic translation initiation factor 4H)
- CALM2 (calmodulin 2)
- DDX3X (DEAD-box helicase 3 X-linked)
- TOP2B (DNA topoisomerase II beta)
- KDM6A (lysine demethylase 6A)
- RANBP2 (RAN binding protein 2)
- CALR (calreticulin)
- APP (amyloid beta precursor protein)
- EEF1A1 (eukaryotic translation elongation factor 1 alpha 1)
- STC2 (stanniocalcin 2)
- PAPOLA (poly(A) polymerase alpha)
- WDR43 (WD repeat domain 43)
- CLIP2 (CAP-Gly domain containing linker protein 2)
- HSPA8 (heat shock protein family A (Hsp70) member 8)
- LRRFIP2 (LRR binding FLII interacting protein 2)
- HNRNPU (heterogeneous nuclear ribonucleoprotein U)
- H1-4 (H1.4 linker histone, cluster member)
- MYH9 (myosin heavy chain 9)
- RPS3A (ribosomal protein S3A)
- HUWE1 (HECT, UBA and WWE domain containing E3 ubiquitin protein ligase 1)
- KMT2E (lysine methyltransferase 2E (inactive))
- SEC24D (SEC24 homolog D, COPII component)
- KDM5C (lysine demethylase 5C)
- GARS1 (glycyl-tRNA synthetase 1)
- AFDN (afadin, adherens junction formation factor)
- KPNA1 (karyopherin subunit alpha 1)
- ANKRD11 (ankyrin repeat domain 11)
- SRRM2 (serine/arginine repetitive matrix 2)
- PNN (pinin, desmosome associated protein)
- AUH (AU RNA binding methylglutaconyl-CoA hydratase)
- XPOT (exportin for tRNA)
- RSL1D1 (ribosomal L1 domain containing 1)
- USP53 (ubiquitin specific peptidase 53)
- XRCC6 (X-ray repair cross complementing 6)
- VCAN (versican)
- CLINT1 (clathrin interactor 1)
- SUPT5H (SPT5 homolog, DSIF elongation factor subunit)
- PDIA4 (protein disulfide isomerase family A member 4)
- RPL3 (ribosomal protein L3)
- DYRK1A (dual specificity tyrosine phosphorylation regulated kinase 1A)
- SET (SET nuclear proto-oncogene)
- UIMC1 (ubiquitin interaction motif containing 1)
- NFE2L1 (NFE2 like bZIP transcription factor 1)
- ANK2 (ankyrin 2)
- WAC (WW domain containing adaptor with coiled-coil)
- SAFB (scaffold attachment factor B)
- TBL1XR1 (TBL1X/Y related 1)
- QKI (QKI, KH domain containing RNA binding)
- ZFAND3 (zinc finger AN1-type containing 3)
- CHD3 (chromodomain helicase DNA binding protein 3)
- RYK (receptor like tyrosine kinase)
- USP24 (ubiquitin specific peptidase 24)
- SRSF1 (serine and arginine rich splicing factor 1)
- ZFC3H1 (zinc finger C3H1-type containing)
- AHNAK (AHNAK nucleoprotein)
- HNRNPR (heterogeneous nuclear ribonucleoprotein R)
- ITCH (itchy E3 ubiquitin protein ligase)
- HNRNPAB (heterogeneous nuclear ribonucleoprotein A/B)
- NAMPT (nicotinamide phosphoribosyltransferase)
- RBM26 (RNA binding motif protein 26)
- PDIA5 (protein disulfide isomerase family A member 5)
- MDN1 (midasin AAA ATPase 1)
- HNRNPH3 (heterogeneous nuclear ribonucleoprotein H3)
- ANP32A (acidic nuclear phosphoprotein 32 family member A)
- DNAJC10 (DnaJ heat shock protein family (Hsp40) member C10)
- DSPP (dentin sialophosphoprotein)
- UBQLN1 (ubiquilin 1)
- UBR5 (ubiquitin protein ligase E3 component n-recognin 5)
- RPL14 (ribosomal protein L14)
- RAD23B (RAD23 nucleotide excision repair protein B)
- HNRNPM (heterogeneous nuclear ribonucleoprotein M)
- SEC63 (SEC63 protein translocation regulator)
- CKAP5 (cytoskeleton associated protein 5)
- PPP1CB (protein phosphatase 1 catalytic subunit beta)
- HSPA9 (heat shock protein family A (Hsp70) member 9)
- EIF5 (eukaryotic translation initiation factor 5)
- PPP2R2A (protein phosphatase 2 regulatory subunit Balpha)
- AMBRA1 (autophagy and beclin 1 regulator 1)
- NAA25 (N-alpha-acetyltransferase 25, NatB auxiliary subunit)
- RPN1 (ribophorin I)
- SLTM (SAFB like transcription modulator)
- PPP6R3 (protein phosphatase 6 regulatory subunit 3)

Decreased expression (100):
GAPDH, MT2A, FTL, TMSB10, B2M, ACTG1, RPL35A, RPS19, POTEF, PKM, LDHA, RPLP1, DCBLD2, EGR1, CCND1, PRELID2, ENO1, NDRG1, RPS6, RPL31, ZBTB20, RPL19, RPL32, RPL28, RPS8,
RPL23, RPL12, PABPC1, S100A9, MACROD2, SEPTIN7, TPT1, MT1X, RPLP0, RPS11, TPI1, ALCAM, RPL34, CDCP1, ZFP36L1, RPL35, RPS5, ITGB8, VCL, RPL11, RPLP2, RPS13, IMMP2L, LOC112694756, ASPH,
S100A10, RPS29, HMGA1, RPL9, TPM4, RPS14, RAD51B, BPTF, S100A6, PPDPF, KRT7, GNAS, DEK, RPS16, GBE1, RPS4X, RPS23, PGK1, EIF1, SIPA1L3, RPL7, SPINT2, PATJ, VDAC1, RHEX,
SMC4, HSP90AA1, RPL36, RBMS3, PAX8, RACK1, RPS10, PFN1, TXNRD1, FHIT, RPL7A, RPL18, ACTN4, RPL37A, RPS24, RPS3, FTH1, RPS20, RPS15, CLDN4, FOSL1, ATXN1, COX4I1, PCBP2, RPS21
